# LJP007 HCC515 24H-CGP-60474-0.12

Organism: Homo sapiens
Source: Enrichr library LINCS L1000 Chem Pert
Set type: genes differentially expressed after treatment with a drug or compound
Resource: https://clue.io/

Up-regulated or higher (179):
ADD3, ADH1B, ADIPOQ, ADIRF, ALCAM, ALDH1A3, ALDH5A1, ALOX5, AMFR, ANKRD10, APLP2, AQP1, ASMTL, ASPN, ATF3, ATP2B1, ATP2C1, ATP6AP1, ATP6V1D, BBLN, BEX4, BHLHE40, C1QTNF3, CADM1, CAPG,
CAV1, CCN2, CD3D, CD47, CD48, CDH11, CDKN2C, CFD, CFI, CHI3L1, CKB, CKLF, CLDN3, CLNS1A, CLU, COL14A1, COL6A1, COL6A3, COLEC12, COXFA4L2, CRIP1, CRISP3, CTSB, CTSD, CXCL12,
CYBB, CYP1A1, DLX2, DMAC2L, DMTF1, DST, DUSP22, DUSP5, DYNLT3, ECM1, ECM2, EEF1A2, EGR1, EGR3, EIF5A, ENO2, ENPEP, ESR1, FBLN1, FGF13, FHL1, FLNA, FMO2, FOLR1, FOS,
FOSB, FOSL1, GADD45A, GALNT12, GATAD1, GDE1, GHR, GPNMB, GRIA2, GRN, GUSBP3, H1-2, H2BC12, H2BC12L, H2BC5, H2BC9, H4C8, HBE1, HBEGF, HGF, HLA-DQA1, HSPB8, IDS, IFI27, IFI44,
IFI44L, IFI6, IFITM1, ISG15, ITGB7, ITGBL1, KCNE4, LAMP1, LAMP2, LAPTM4B, LCN2, LDOC1, LEF1, LOC100272216, LSR, MAFB, MAN2B1, ME1, MEG3, MSX1, MXI1, MXRA7, MYC, NPIPB3, NQO1,
NR3C1, NR4A2, NR4A3, PAM, PDGFD, PDZK1, PERP, PGGHG, PHLDA1, PLPPR4, POLR2L, POSTN, PRKCB, PROS1, PTGS1, QPCT, RASGRP1, RGS5, RHOBTB3, SCARB2, SCD5, SCG2, SEL1L3, SERPINA1, SH3BGRL3,
SHANK2, SLC16A6, SMARCA4, SMYD3, SNX10, SPARCL1, SSR3, SSR4, STAT1, STC1, STC2, SULF1, TBX3, TCTA, TIMP3, TIPARP, TM7SF2, TMEM47, TMSB15A, TNNT1, TPP1, TRBC1, TSPAN7, TUSC3, UBE2E3,
UBE2G2, UQCRQ, XIST, ZNF652

Down-regulated or lower (87):
TM9SF3, STIP1, DNAJA1, CDC20, MKKS, CD164, KIFBP, HEATR1, EEF2, PIK3R1, INHBB, KIF13B, CSNK1D, MARCKS, CCNA2, TOB1, SLC16A3, PCNA, CCNB2, ATAD2, CCT5, KRT7, ARFIP2, PCLAF, NR1H2,
RNPS1, UAP1, PUF60, IDH3B, NMI, TUBB4B, KRT17, RPL37A, TNPO1, KRT15, DLK1, HMGB2, MRPL12, SCGB2A2, IL1R2, G3BP1, SOX4, PSMG1, SRSF1, PSMD12, MYBPC1, XPO1, JADE2, HSD17B2, ACSL3,
POLE2, ALOX15B, PIP, ABCF3, DDX52, FCGBP, KRT14, FBL, ATMIN, LTF, TUBB3, TRAPPC3, GINS1, SUV39H1, HSPH1, TCN1, AURKA, MKNK2, CDC25B, SPDL1, GABRP, ATP1B1, PDE4B, PDS5A, FEM1B,
SYNCRIP, RGS2, SWAP70, TXLNA, ELF5, TIMM9, IVNS1ABP, HSPA8, KRT5, ME2, EFHD1, TOP2A
